Set: IKBKB CPC006 HCT116 6H:BRD-A79465854-001-01-3:10
Species: Homo sapiens
Database: KEA3, L1000FWD kinase drug targets library
Content: genes that change under drugs that target the kinase (L1000)

Genes (412):
ACKR3, ACSL3, ACTC1, ADCY7, ADORA2B, AKR1B1, AKR1C3, ALCAM, ALDOA, AMIGO2, AP2B1, APP, AREL1, ARHGAP29, ARPC1B, ARPP19, ASNS, ASPH, ATAD2, ATP13A3, ATP1B1, ATP2A3, ATP6V0E1, ATP6V1A, ATRN,
AXL, B4GALT5, BAG3, BCHE, BHLHE41, BSDC1, C1QA, C1QB, CA12, CA2, CACYBP, CADM1, CAMKK2, CAPG, CAPN1, CCDC59, CCL20, CCN1, CCNA2, CCND2, CCNG1, CCNG2, CD163, CD300A, CD37,
CD3D, CD48, CD58, CD99, CDC50B, CDK1, CDKN1B, CERS6, CFB, CFD, CFH, CHGB, CHI3L2, CHIT1, CHMP6, CHN1, CLCA2, CLCN3, CLDND1, COL11A1, COL15A1, COL1A2, COL4A5, COL6A3, COLEC12,
COTL1, CPOX, CPVL, CRIP1, CRISP3, CRK, CRLF1, CSNK2A1, CST3, CXCL1, CXCL12, CXCL5, CXCL8, CYP1B1, DAB2, DAXX, DCK, DCN, DDIT4, DDX42, DEFA5, DENND1B, DGUOK, DHCR24, DLST,
DMTF1, DNAJB1, DOCK4, DUSP1, DUSP4, DUSP6, E2F8, ECM1, EDNRA, EFNA1, EGR1, EID1, EIF1, ENC1, EREG, F2R, F2RL1, F3, FABP5, FADS1, FAM131A, FBN2, FBP1, FBXO11, FBXO34,
FCGR1BP, FECH, FEM1B, FGFR3, FGL2, FIBP, FKBP10, FOS, FOSB, FOXF1, FOXF2, FOXJ3, FOXO1, FUCA1, FXYD3, FYB1, FZD4, FZD5, GADD45B, GALNT10, GAS1, GCC2, GCLC, GDF15, GLIPR1,
GLS, GLUL, GMFG, GNAI1, GNAI2, GNG11, GPC4, GPNMB, GPRC5B, GSN, GSTZ1, H2BC12, H2BC8, HAS2, HBB, HEBP1, HGF, HLA-DQA1, HLA-DQB1, HMOX1, HNRNPD, HOPX, HPGD, HSP90AA1, HSPA1A,
HSPA6, HSPB8, HSPH1, HTRA1, IDH3A, IDI1, IFI30, IFNGR1, IFRD1, IGFBP2, IGFBP6, IGFBP7, IGL, IL32, IL7R, INSIG2, IRS2, ISG20, ITM2A, ITPR2, JAG1, JCHAIN, JMJD6, JUNB, KCNK1,
KDM3A, KDM4B, KEAP1, KIF14, KLF10, KLHL2, KLHL24, KRAS, KRT19, L1CAM, LIG1, LPIN2, LPL, LPXN, LRIG1, LRP10, LSM5, LST1, LTB, LUM, LY86, LY96, LYZ, MARCKS, MARK4,
MAVS, MECOM, MEX3D, MFAP5, MKRN1, MME, MMP14, MS4A4A, MS4A6A, MUC4, MVP, MYC, MYH10, NAB1, NBPF10, NET1, NFIL3, NFKBIA, NOTCH2, NOTCH3, NR4A1, NRCAM, NRG1, NT5E, NUDT9,
NUP85, NUSAP1, OLFML3, OPTN, OSBPL10, OSBPL1A, P2RX5, PAICS, PANK3, PAWR, PCDH9, PCNA, PCSK1N, PDHX, PENK, PERP, PGGHG, PHACTR2, PHF20, PHLPP1, PIK3R4, PIKFYVE, PIP, PJA2, PLAC8,
PLCB1, PLEKHA1, PLPP3, POSTN, PPP1R15A, PRDX1, PRDX2, PRDX6, PSCA, PSD3, PTGDS, PTP4A3, PTPN11, PTPRA, PTX3, PUM1, PYCARD, QPCT, RAB32, RABGAP1L, RAD23B, RAI14, RASGRP1, RBBP4, RBM34,
RBP1, REEP1, REG3A, RETSAT, RFC5, RGS1, RGS10, RGS2, RGS5, RIN2, RIPK2, RMND5A, RNASE1, RNF128, RNF167, RPP25, RPS9, RRBP1, RSBN1, RYBP, S100A10, SACM1L, SACS, SCGN, SCUBE2,
SDC3, SDC4, SEC62, SECISBP2L, SELENBP1, SELENOP, SELENOW, SEMA4C, SERPINB1, SERPINB2, SERPINB3, SESN1, SKAP2, SKIC8, SLC16A1, SLC16A3, SLC1A1, SLC25A13, SLC2A3, SLC30A1, SLC39A8, SLC43A3, SLC67A1, SLC6A8, SLC7A11,
SNRPE, SOD2, SOX9, SPEN, SPINT2, SPRY1, SPTBN1, SPTSSA, SRSF7, ST6GAL1, TANK, TBC1D31, TBC1D4, TBC1D9, TCF4, TFPI2, TFRC, TGFA, TGFBI, TGIF1, THBS2, TLE1, TMX4, TNFAIP6, TNFRSF10B,
TNNC1, TOR1A, TPBG, TPD52L1, TPK1, TPM4, TRAF3IP3, TRBC1, TREM1, TRIB1, TSC22D1, TSPAN13, TSPAN5, TSPYL5, TUBA4A, TUBB, TUBB2A, TUSC3, TYROBP, UBE2S, UBE3C, UBXN7, UCHL1, USP1, VAMP8,
VAPA, VCAN, VNN1, WIPF1, WT1, ZBTB16, ZBTB18, ZC3HAV1, ZCCHC2, ZDHHC4, ZIC1, ZNF274
